TPR (DataSet_03_370)
Homo sapiens, KnockTF

Method: differential expression after knockdown or knockout of a transcription factor or cofactor; direction is not given

Most changed genes, in the source's order (500):
IL5, KRTAP3-1, MBD3L2, CCKAR, PRR20A, CLEC4G, NHLH2, ADRB3, KRTAP2-2, MPO, EPSTI1, GALP, SULT6B1, HMX1, SOSTDC1, MT1G, STAB2, VGLL1, MT1F, FAIM2, PRB2, TSSK1B, PRAMEF20, PTGER4, PI15,
PGR, LILRA4, KRT4, CPA1, PAX5, CNR1, TM4SF4, KRT14, HCG9, EPGN, TMPRSS11D, KRT2, CD6, FGA, IL1RAPL2, ANP32D, CLEC4E, FMO2, XCR1, STAP1, LGALS12, MMP8, PRDM14, SPATS1, IDI2,
C1orf141, TPR, CAV3, NEFH, CD52, PRAMEF4, IL20, PDE6C, PYCARD, TAS1R2, SOX14, FBP2, KCNA5, DEFB118, PCBP3, LGALS7B, KRTAP4-12, CASP12, CACNG3, APOC1, GLRA4, A4GNT, GYPA, KRT6B, RASL12,
GLOD5, FCGR3B, CHRND, SPESP1, CRISP3, SH2D1A, FOXB2, DEFB115, PRSS3, TAS2R1, RBP2, KRT39, C12orf71, ST6GALNAC1, C2CD4D, FKBP6, FAM25A, OR7G3, CRYGS, DPPA5, IGFN1, OSTN, EFS, FGF4, CHRNA2,
CLDN2, HSBP1L1, ZIC4, KCNU1, FGF3, GPR17, CLEC4D, IRX1, RAD51AP2, LYNX1, PGLYRP2, GJB5, FABP7, TRPV6, TNMD, SCGN, ALX3, ACTL6B, SPRR2E, UGT2A3, NTSR2, PSAPL1, CD19, KRTAP21-2, DCN,
P2RY14, DMRTB1, OR52B2, AGR2, MT1E, CYP11B1, LCN12, MBD3L4, NODAL, SLC34A3, NR1H4, RSPO3, KRT13, PRSS1, SLC30A8, CT62, COX7B2, PRB1, SMYD1, EPS8L1, SYNPR, COMP, FCRL1, PCP4L1, SLAMF1,
KLRF1, CEP15, VSX2, OBP2A, SYTL1, KRT82, CLCNKB, CHRNB3, TRIM71, SULT4A1, ENTHD1, C4A, SP9, FUT3, ADRA2A, RAX, ITPRIPL1, LAMA3, PRSS22, SH2D4A, HMOX1, SPINK2, SPDYE4, PLA2G5, LRRTM3,
CTSG, GAL, LCNL1, OR5H6, AKAP14, DGAT2L6, C4B, LRIT1, SLC13A5, SPRY4, NPY5R, HSD17B3, CNGB3, APOB, KRT9, R3HDML, KPNA7, SIT1, NR2E1, DMD, SIRPG, MYL10, PDIA2, HEPACAM2, C5orf58,
CHADL, AZU1, OVCH1, KRT12, KRT16, TAS2R38, KPRP, OR7A5, GRIN2B, ONECUT3, C10orf53, CGA, PRSS23, CCDC73, SPAG11A, CST5, NEUROD4, CFTR, FGL1, NAALADL2, C11orf87, LGALS7, BBOX1, IFIT1B, UTF1,
PKLR, MMRN1, DPEP3, MTNR1A, KBTBD13, PRODH2, MYH7, TG, LCN1, OR52A5, ZDHHC19, TULP1, SERPINB4, CLEC1B, NR5A1, ZNF479, GPR15, LBX1, GRHL3, SPINK6, SRMS, MBD3L3, C10orf105, PGA4, SPMAP2,
CHCHD10, FGR, PCDH10, FFAR1, OR51Q1, TMEM31, FAM163B, C10orf71, SERPINI2, SFTA2, FAM66A, ST8SIA6, PSKH2, IL24, NEUROD1, C19orf18, TCP10L2, VSNL1, GPX2, ZBTB32, ASPN, KRT6A, ASZ1, SPRR3, VRTN,
TMPRSS11F, SLC17A6, PRR9, C15orf62, CCR2, CRP, HMGCS2, HCRT, CD248, TICAM2, OR5AU1, TNR, SYNGR4, PRR20E, ZNF560, CACNG2, RNASE9, GPRC5D, KLK9, FOLR1, CALML3, AWAT2, RRH, OR7G2, ZIC1,
FLRT1, LIPK, CYP4B1, BRS3, SH2D3A, DEFB134, BLID, SAMSN1, NTRK3, PROC, DCDC2, MN1, VSIG4, ANKRD22, GRM3, ARHGAP40, OR2AK2, BARX1, SYT6, SLC39A12, CCDC63, TNNT3, ATP2B3, RXRG, FREM3,
OLR1, MMP20, MAP1LC3B2, TXK, IQCF5, PRSS8, LRRC61, FUT7, CYBA, UGT2A1, ACSBG1, CYP4F12, ITIH3, C1QL3, BATF, FRG2C, LRRC17, EPHA3, PABPC1L2B, ASPDH, CTSW, ISLR, C6, PRPH2, BFSP2,
SCARNA10, KRT5, APOF, CD5, CRHR2, SIPA1L2, SHH, SEL1L2, PRAMEF17, OR2A25, PCDHGA12, CYP2C19, LRRC52, GH2, CELA1, SNX20, FABP3, SOHLH1, RGPD3, COCH, C10orf62, OLFML1, SLITRK6, LYZL1, PALM3,
CYP21A2, TSNAX-DISC1, GP1BA, TBX5, AQP9, EPN3, ARRDC5, IGFL2, WNT8B, FAM107A, CD38, SYT4, OTX2, PM20D1, MS4A6E, BGN, NEUROG1, MEST, OR2F1, BHLHA9, MAOB, CRCT1, NEUROG3, MLPH, CRIP3,
ABCC12, SERHL, UCHL1, KLF17, MUC1, TMT1A, FRG2B, PRG4, SPACA4, LHB, FGF10, KCNMB2, CCDC89, HAS1, HPN, TNFRSF11A, KRT31, GGTLC1, NEUROD2, VAV3, MFAP4, SLC2A14, UNC5C, MRGPRF, OR2M4,
SLC12A1, RAMP3, SLC4A1, SLC6A3, NEFM, KCNK4, ACSM1, ODAM, POMC, MYL4, OR52E8, MAG, EYA4, STON1-GTF2A1L, CPNE7, TYR, CLEC7A, SNAI2, TMEM158, MBL2, NT5C1B-RDH14, ERBB4, EGR2, SGCA, AMBP,
IL36R, CHRM2, HAND1, GPR61, INHBB, RASAL3, CD69, ZFR2, FXYD3, CRYBB3, SERPINB3, CXCL6, SSX5, C1orf116, CHST13, CST7, FMO1, IGLL5, TFPI2, GDNF, ARR3, ZNF491, DKK1, PROP1, MMD2,
MT1X, GTSF1L, CYP4A11, DEFB133, SYT13, CT47A11, APOA4, GSG1L, ZNF831, PLA2G7, S100A1, GPR26, TYRP1, ITGA11, PAGE3, USP17L2, FASLG, VWA3A, TTLL10, SLC8A3, SLC45A2, DNAH8, ENTPD2, APOH, CORO6
